Gene list: 0297417-0002B-6902
Species: Homo sapiens
Database: Enrichr library Old CMAP
Set type: genes differentially expressed after treatment with a drug or compound
Resource: http://www.broadinstitute.org/cmap/

Up-regulated or higher (100):
ACVR2B, AJAP1, ALPK1, AP5Z1, APLP1, AQP3, AR, ARHGDIB, ASPN, ATAD3A, ATP9A, BCL6, C14orf132, CALHM2, CCNG2, CEMIP, COL7A1, CORO7, CTNS, CYLC1, DGAT1, DNAAF1, DNAL4, DSCAM, EGR1,
ENTPD1, EXOC7, FAM120C, FAM174B, FAXDC2, FOSL2, GLRX3, GPC1, GPER1, HDLBP, HPN, INPP5J, IQSEC2, IRS2, ISG20, ITGB5, KHNYN, KLF7, KLHL24, LAMP1, LRRC37A3, LRRC40, MAFF, MAP2K5, MAP4,
MAST4, MED9, MICOS10P1, MKS1, MLLT10, MT1H, MTM1, MTSS2, MVP, MXD4, MZF1, MZT2B, N4BP2L2, NEBL, NFKBIA, NR4A2, OASL, OGFOD2, OGFR, OPTN, PARD3, PBXIP1, PER1, PNRC1, PPM1B,
PTK6, RANBP3, RBM19, RFTN1, RIGI, RIN2, RNF19B, SGCG, SH3BGR, SIK1, SLC24A3, SMIM7, SPAM1, SSH3, ST3GAL2, STAG3L1, STK11, STON1, TNFAIP3, TPM1, UNC45A, WHRN, ZBTB1, ZNF276, ZNF862

Down-regulated or lower (100):
ABCA11P, ACTR3B, ARMCX5, ASAP1, ATAD2, BAG2, BAGE, BAK1, BMAL2, BRIP1, C22orf46P, CA2, CAMK1, CAMTA1, CDC42EP1, CDC45, CEBPA, CEP85, CLDN9, CRIP2, CTPS1, CUZD1, CWF19L1, DDA1, DDX6,
DLEU2, DTL, EFNA3, EXO1, FARSA, GALE, GDE1, GMIP, GUF1, H1-0, H1-3, HELLS, HIRA, HSPA2, ID1, INPPL1, IPO13, KANSL1L, KCNMB3, KLHL25, KMT5A, LOC100287590, LOC100292959, LOC171220, MAK16,
MCM10, MCM6, MCRS1, MINDY3, MOCOS, MPDU1, MRPL17, MSX1, NALF2, OXTR, P2RY2, PAQR3, PAQR4, POGK, POLA2, POLE2, PP14571, QTRT1, RAD54L, RNF146, RRP9, SCAMP4, SCN1B, SCYL2, SGK1,
SGPP1, SH3GLB2, SLC41A3, SLC9A8, SPC25, SPHK1, ST6GALNAC4, STK16, SULT2B1, SUPT3H, SUSD4, SYBU, SYTL2, TAF15, TBL3, TIPIN, TMEM62, TNFRSF12A, TRPC4AP, TSC22D4, UGGT2, UNG, WRN, XRCC3, ZNF124
